CRCGN010_HEPG2_24H:M20
Homo sapiens, Harmonizome dataset Carcinogenome Chemical Perturbation Carcinogenicity Signatures

iodoform 20.0 um perturbation at 24 h in HEPG2 (Carcinogenome)

Set type: small molecule perturbation
Association: gene-small molecule perturbation associations by differential expression of gene following small molecule perturbation
Measurement: gene expression by L1000 assay

Increased expression (34):
MYLK PRKCH AMDHD2 CARMIL1 SQOR MAP7 CBR3 EPHA3 ADRB2 INPP4B RELB NUDT9 CXCL2 E2F2 STAP2 CIAO3 INTS3 KCNK1 HLA-DMA CHN1 CCL2 PSMB8 MTERF3 SYNDIG1 DDX42
ADAMDEC1 ARID4B CCNF VCAM1 PRAF2 NOSIP CLEC4E PLA2G2D PTGDS

Decreased expression (25):
- MAPK13 (mitogen-activated protein kinase 13)
- OXA1L (OXA1L mitochondrial inner membrane insertase)
- CCNB2 (cyclin B2)
- COG7 (component of oligomeric golgi complex 7)
- TRIB3 (tribbles pseudokinase 3)
- VAT1 (vesicle amine transport 1)
- CHMP4B (charged multivesicular body protein 4B)
- SLC7A5 (solute carrier family 7 member 5)
- IARS2 (isoleucyl-tRNA synthetase 2, mitochondrial)
- DSG2 (desmoglein 2)
- CASP7 (caspase 7)
- RHEB (Ras homolog, mTORC1 binding)
- PEG10 (paternally expressed 10)
- PPP2R5E (protein phosphatase 2 regulatory subunit B'epsilon)
- TCTN1 (tectonic family member 1)
- FBXO7 (F-box protein 7)
- SUPV3L1 (Suv3 like RNA helicase)
- EIF5 (eukaryotic translation initiation factor 5)
- ITGB1BP1 (integrin subunit beta 1 binding protein 1)
- FAM193B (family with sequence similarity 193 member B)
- TRIM24 (tripartite motif containing 24)
- CRABP2 (cellular retinoic acid binding protein 2)
- MTCH1 (mitochondrial carrier 1)
- LRPAP1 (LDL receptor related protein associated protein 1)
- NMRK1 (nicotinamide riboside kinase 1)
